# BC-28-NG89_0.01uM

Organism: Homo sapiens
Source: Harmonizome dataset NIBR DRUG-seq U2OS MoA Box Gene Expression Profiles
Set type: drug perturbation
Association: gene-drug perturbation associations by differential expression of gene following drug perturbation
Measurement: gene expression by RNA-seq

Dose=0.01uM, Insulin Sensitizers;PPARalpha Agonists;PPARgamma Agonists (Novartis)

Increased expression (1):
NONO

Decreased expression (1):
HNRNPL
